Gene set: LJP009 A375 24H-KIN236-10
Species: Homo sapiens
Database: Enrichr library LINCS L1000 Chem Pert
Set type: genes differentially expressed after treatment with a drug or compound
Resource: https://clue.io/

Up-regulated or higher (39):
ZFPM2 SQSTM1 TMT1A PNMA8A ARMCX2 MGP ATP2B4 BZW2 STMN2 MDK LGALS3 TUBA1A BEX4 H2AC25 NDRG4 SC5D VAT1 HACD1 TSPAN13 CKB PLBD1 NR2F2 SCCPDH ZSCAN18 MBNL2
CLIC3 HMGCS1 MAGED1 IDH1 APOD CFD NEFL PTGDS LTF SPON1 GSTA4 MXRA7 NCAM1 HOPX

Down-regulated or lower (35):
S100A2, HSPH1, HSPD1, CCND1, SORBS2, EPHA3, TGFBI, PCK1, MAP7, KCNMA1, PDLIM1, CCDC86, HES1, TNFRSF10B, GRWD1, ALDH1A3, DNAJC12, JCHAIN, KRT23, KRT17, IPO13, SLC39A14, CLPX, TUBA4A, TPM1,
SHB, COMP, SOX9, THBS1, TOX3, SHC1, CCL20, SDC2, COL11A1, CDKN2A
